Gene list: Ibrutinib2
Species: Homo sapiens
Database: Harmonizome dataset DeepCoverMOA Drug Mechanisms of Action
Link: https://pubchem.ncbi.nlm.nih.gov/compound/24821094
Set type: drug perturbation
Association: gene-small molecule associations by differential expression of gene following small molecule perturbation
Measurement: protein expression by mass spectrometry

High expression (98):
NR1D2, CCDC66, MAP3K1, PIP, HMOX1, NRP1, HNRNPU, FTL, GLRX, CYP51A1, EGR1, TGFB1, CYP4F11, SERPINE1, TIMP1, ABHD4, MCL1, ALAS1, LAPTM4A, APOB, TMSB10, CCDC158, HMGCS1, SPRY4, DUSP4,
ZNF639, FDFT1, PLAUR, IL27RA, DUSP6, CDCP1, SBNO2, ETV5, SQSTM1, C5orf34, CORO2B, PANK3, SRXN1, SQLE, MSMO1, UPP1, IFRD1, GCLC, TNS2, NABP1, JAG1, IDI1, RNF13, PHLDA2, GCLM,
TNFRSF10D, FRMD6, POLR2M, MLF1, JAK2, TSPAN3, ZNF275, NEMP1, ADAM19, SMTN, BCORL1, JUNB, S100A14, NDFIP2, ZFP36L1, SARAF, B4GAT1, CALCOCO1, TMEM185B, NAV3, TTYH2, TMEM200A, STK35, HAPSTR1, NAV2,
SDCBP, FOSB, DUSP5, TMEM98, CBR3, NDFIP1, PDE4DIP, BCAR3, NAB2, DES, FTH1, LDLR, RNF19A, UNC80, GCH1, RNF6, FAM20C, UGDH, SLC6A8, F5, ORC1, MYRF, ZUP1

Low expression (99):
ADGRF1, PRXL2B, ALG3, FZD2, JUN, ALDH3B1, UNC13D, CPA4, DHRS3, ELF3, BCAM, ACTBL2, RCE1, ASIC1, CHRD, ALDH1A3, ARG2, HOXB8, CEMIP, PLIN2, IRX4, SLC61A1, IVNS1ABP, ZNF385B, F3,
GLI2, TINAGL1, MBNL2, WNT16, ALDH1A2, SEMA7A, GNAZ, ZBTB44, ABTB3, TLL2, GALNT5, CPOX, EFCAB14, AOC1, NADK, JMJD8, GDA, CCDC110, COL12A1, PITX1, HMGCR, TNS3, PRXL2C, HOXB9, AMACR,
GABPB2, PDP1, SAMD4A, RNF141, MRPL33, COX7A2, NFE2L3, SLC23A2, LTBP3, RHOD, ZBTB14, RBMS2, AMPD3, ULK1, STEAP3, CDK6, LRP11, SEMA3C, ZBTB45, CTNNAL1, INPP4B, ITGB8, FGF2, SLC26A2, SLC22A5,
ALS2CL, HINFP, SOX4, VSIR, SDC1, SMAD3, SIRT3, MDP1, FRAS1, RTL8C, RBKS, APOBEC3B, KLF3, ZNF551, PIEZO1, BCKDHA, ENDOG, DALRD3, NCBP2AS2, SDHAF3, CDK10, RIOX1, ACAD10, NTHL1
